LRRK2_mutant_32_GDS4400
Homo sapiens, Enrichr library Kinase Perturbations from GEO

Study: GDS4400
Set type: genes differentially expressed after knockdown, knockout, mutation or overexpression of the named gene
Resource: http://www.ncbi.nlm.nih.gov/geo/

Up-regulated or higher (300):
BIN3-IT1 C1D CLCN5 TRIM10 TEF HTR4 TNFSF14 N4BP2L1 KMT2D IGH ERV3-2 COG7 P2RY10 HAMP AQP8 HTN3 EPS8L2 PCGF3 ACKR2 KATNBL1 HLA-DPA2 POMZP3 CERK ZBTB33 WAS
DNASE1L2 PARP16 ZBTB32 GCM2 IL37 ATXN7 NUMA1 BTG2-DT MMP27 HOXD12 FPGS SEC31B SACM1L CHL1 PMS2P3 ATP6V0A1 GIMAP5 XPNPEP2 S100A9 CYP2C9 NLRX1 ABO UBL5 RAP2A EML2
TEFM PPP2R3C PSORS1C1 WDR55 TRAPPC9 REN GRIN2C CTAG2 RGSL1 CTNS NAT8 TMPRSS11D HLA-DRB4 ALDOA AIRE UGT2B17 IL17A AKAP4 ITPR2 HSPA6 MAFK VRK3 AQP2 OPHN1 DNAH17
USP20 CNTLN GLRA1 ZFYVE16 PDSS2 CCL18 OR1E1 TRBV10-2 NRG2 MYCT1 STX6 SSH3 FCGR1BP LIME1 PLXNB3 MAST2 IP6K1 FASLG MLANA DPAGT1 RAB11FIP3 JAK3 TRAF3IP3 TTPA ATXN8OS
AMELY STRN3 FXYD1 KCNH4 CACNA1F MBD3 PIP5K1A AMHR2 MAP2K5 GNAI3 KIR2DL2 ROBO4 MFSD12 PLIN2 FGF8 PGM1 AAR2 HMGCS2 EPX MAZ GCKR BNIP1 PKN2 MEFV PRF1
PYHIN1 ANKMY1 MYH7B TMEM184C UGT2B15 KIR2DS3 CEP170B CYP27A1 SIGLEC8 FOXN3-AS2 SLC6A14 PKD2L2 DZIP1 MADD DENND2D FBXO24 SNX4 DPM2 IGHD NRAP TADA2A ALDOB GCC2 DNAJC4 TRAPPC4
LPA PARD6B LYVE1 MAPK8IP3 RAD21L1 NIPA2 PADI4 IGHA1 ST20 MANEA SAMD4B ACHE LLPH MUC7 KSR1 DOCK9 CIITA LYZ MYOD1 TNNT3 SBF1 DIS3 LARP4B AVPR1A ESRRA
OTUD7B SPMAP2 PNMA3 OSBPL2 SREK1IP1 TRIM26 SOD1 POLG PDE4A MCF2L2 CNTN6 DHX58 SLC30A6 GDAP2 PYCR1 ELOB PPP1R12B SCRT1 TRIM31 SUCLA2 KPLCE C3orf36 GSTT1 SLC4A7 SSTR3
CYBC1 KLRD1 ACADS PRL CA6 STON1 MTMR8 GAK OCM2 PER2 RIPK4 ZNF37BP RARS2 RO60 NDST4 CD22 FOCAD FAM30A AGTR2 WWC2 NEU3 H2AC4 SRP19 PCSK6 CYP2U1
MAG HECW1 FCGR2C HPX ZNF83 NOX1 CERS2 PRPH2 ZFTRAF1 C8orf33 RHAG MMP26 CUX1 SLC9A3 ADCYAP1 KDM4C SYNGR4 IL5RA NUDT4 CASQ2 SNHG32 LOXL3 CYP3A43 RAB4A LILRB5
HPR ASIC4 ERBB4 INE1 LTA LINC01482 GSS TRIM68 UNC93A LPO DEFA6 GAS8-AS1 PREB GNG13 NPEPL1 ODAD2 CSK ANKRD55 TEAD3 RRAS2 ASMTL-AS1 OR7A10 HIF1AN IGLV4-60 DNAAF8
GPR35 MARCO MAGEC1 USP24 OMG MYO6 PDE6C ANKRD11 EIF5A FBXL18 LUC7L2 MT3 SLC18A3 ENPP3 ZNF221 AGPAT1 SFTPC TRAT1 MC2R ADAP1 AQP5 HTN1 SLC6A9 HNF4G USP33

Down-regulated or lower (300):
ABAT, ABCF3, ACO2, ACSM1, ADAM2, ADAM29, ADAMDEC1, ANKRD53, ANKRD7, ANP32CP, AP1B1, AP5M1, APOA2, ARF3, ARPP21, ASB4, ASIP, ATF7, ATG5, ATP5PD, ATP6V0A4, ATXN7L1, BBS1, BCL2, BCLAF1,
BCORL1, BRD8, BTC, BTD, C14orf132, C19orf53, CACNG2, CALCRL, CAMKK2, CBY1, CCDC186, CCDC85C, CD28, CDC16, CDC42SE1, CDS2, CDSN, CEP350, CFAP45, CHAT, CLPP, CLTA, CNR1, COMMD10, COPS5,
COQ4, CPE, CPN2, CPNE1, CRCT1, CRYBA1, CSNK2B, CTR9, CUL2, CUL4A, CYB5B, CYP2A7P1, CYP4A22, CYP4F8, DCHS1, DDX51, DEFA5, DELEC1, DET1, DHDDS, DHX40, DIRAS2, DNAJC16, DYNC2I1, E2F2,
EAPP, EBNA1BP2, ECHS1, EFHC1, EIF2B1, EIPR1, ELOA, ELP3, EPB42, EPS15L1, ESPN, EXOG, FAM13C, FBXL14, FCAR, FGF17, FN3KRP, FOLH1B, FOXN1, FOXN2, FZD2, GAD2, GDNF, GDPD3, GGTLC2,
GIGYF2, GPN2, GPR171, GPX2, GRIA1, GSE1, GSN-AS1, GTF2F1, GUCY2F, H1-6, H2AC8, HACL2, HCG9, HCLS1, HEATR6, HES2, HEXA-AS1, HLA-DMA, HLF, IDE, IFT122, ILKAP, IMP4, INSL6, ITPKC,
IVD, KALRN, KANSL3, KCNG2, KCNJ1, KEAP1, KIAA0586, KIF25, KMO, KPNA5, KRT6B, LAIR2, LDLR, LHX2, LINC00260, LONRF3, LORICRIN, LRIF1, LRP4, M6PR, MAB21L2, MAP3K1, MAPK8IP1, MARK3, MAU2,
MBD1, MCMBP, ME3, MED16, MICALL2, MIP, MKLN1, MNAT1, MON1B, MPDU1, MPDZ, MS4A1, MTMR7, MVD, MYO7B, NACAD, NALF1, NBR2, NDP, NDUFAF1, NDUFB7, NDUFS1, NELL1, NEO1, NPEPPS,
NPY6RP, NR5A1, NREP, NRP2, NSD3, NSDHL, NSFL1C, NUP98, OAS3, OSGEP, P2RY13, PAOX, PAX2, PAX5, PCDHB1, PDE3A, PDE6H, PDIA6, PHAF1, PHTF1, PIAS1, PIAS3, PIGC, PIGF, PIGN,
PLAAT2, PNMA1, POLR2J, POLR3B, PPIEL, PPP6C, PRC1, PRDX6, PSMD10, PSMD13, PSME3, PSORS1C2, PTDSS1, PTPRH, PWP1, QTMAN, RAB33B, RABL3, RACGAP1, RAD51C, RARRES1, RDH5, REG1CP, RGS13, RIGI,
RNF139, RPH3A, RPS4Y1, RREB1, RSL1D1, SAG, SAP30, SBNO1, SCGB1A1, SCGB2A2, SCN7A, SDHA, SDHAP1, SEMA6D, SERPINA1, SIKE1, SIRPB1, SIRPG, SKP1, SLC20A1, SLC25A23, SLC43A3, SMAD1, SMAP1, SOX5P1,
SPAG11A, SPAM1, SPINT3, SRRD, STK4, SYNDIG1, TAF1B, TARP, TBC1D15, TBCC, TCF4, TCP11, TF, TFDP3, TG, THOC5, TLCD3A, TNFSF10, TNIP2, TP53BP1, TPO, TRAFD1, TRAPPC2L, TRD, TREM1,
TSHB, TSNAXIP1, TTC1, TUBA1B, TUBA1C, TUBA3C, TUBA8, TXNL4B, UQCRB, VENTXP1, VPS35L, VRK2, WT1, WWP2, YME1L1, YWHAQ, ZBTB25, ZDHHC4, ZMYM5, ZNF335, ZNF44, ZNF460, ZNF747, ZNF75D, ZNF81
